Clobetasol propionate_LoVo
Homo sapiens, Harmonizome dataset Tahoe Therapeutics Tahoe 100M Perturbation Atlas

Clobetasol propionate perturbation in LoVo cell line (Tahoe Therapeutics)

Set type: drug perturbation
Association: gene-drug perturbation associations by differential expression of gene following drug perturbation
Measurement: gene expression by RNA-seq

Increased expression (100):
TBC1D8, PABPC1, PON2, EEF2, INTS6, SORL1, RPL7, LRRC23, THSD4, SLCO1B3-SLCO1B7, GCNT3, MLEC, ARIH1, FOS, RPL23, FTH1, CATSPERB, EEF1G, MT2A, ATP1A4, PIK3R3, P4HB, RPL35A, RBCK1, PCBP2,
ZBTB16, PER1, CEMIP2, CCND3, GCLC, RPLP0, NABP1, ERRFI1, FOSB, PPP1R15A, BIRC3, NFKBIA, ABLIM2, ATF6, EGR1, SPDYA, CEMIP, ARF4, PDE9A, APLP2, MARCHF3, HSP90AB1, POTEF, C19orf38, TOP1,
THBS1, STIM2, BZW2, FAM222A, SCNN1A, ASS1, RCC1, MCL1, LARP1B, HYOU1, MLIP, RPL21, ANP32B, GBE1, TIPARP, GNPDA1, MSH4, EVA1C, IGFBP3, GDA, MAOA, C6orf62, MTHFD2, DKK1, TEX14,
ADM, FTL, MUC12, TRAM1, DDIT4, PCK1, AKAP12, BCL6, FGF18, SEMA4A, SLC9D1, PLSCR2, FKBP5, PDHA1, POU2F2, PDXDC1, MBD6, FAM120A, TRIM72, SLC1A5, CMBL, KLF9, SCNN1G, CLDN7, FAM53C

Decreased expression (100):
- PTPRR (protein tyrosine phosphatase receptor type R)
- ITGA2 (integrin subunit alpha 2)
- TPT1 (tumor protein, translationally-controlled 1)
- PDE4D (phosphodiesterase 4D)
- LMO7 (LIM domain 7)
- LGR5 (leucine rich repeat containing G protein-coupled receptor 5)
- DSPP (dentin sialophosphoprotein)
- KCNK1 (potassium two pore domain channel subfamily K member 1)
- FLNB (filamin B)
- CD55 (CD55 molecule (Cromer blood group))
- SERPINB5 (serpin family B member 5)
- RPS2 (ribosomal protein S2)
- EPS8 (EGFR pathway substrate 8, signaling adaptor)
- EZR (ezrin)
- FRMD5 (FERM domain containing 5)
- PARP14 (poly(ADP-ribose) polymerase family member 14)
- MUC13 (mucin 13, cell surface associated)
- GPRC5A (G protein-coupled receptor class C group 5 member A)
- LRRFIP1 (LRR binding FLII interacting protein 1)
- MSI2 (musashi RNA binding protein 2)
- PRSS3 (serine protease 3)
- STAT1 (signal transducer and activator of transcription 1)
- ITPRID2 (ITPR interacting domain containing 2)
- LAMB3 (laminin subunit beta 3)
- RIGI (RNA sensor RIG-I)
- DSG3 (desmoglein 3)
- PTMA (prothymosin alpha)
- MX1 (MX dynamin like GTPase 1)
- RPS6KA5 (ribosomal protein S6 kinase A5)
- YWHAZ (tyrosine 3-monooxygenase/tryptophan 5-monooxygenase activation protein zeta)
- TBL1XR1 (TBL1X/Y related 1)
- UBE2H (ubiquitin conjugating enzyme E2 H)
- PPFIBP1 (PPFIB scaffold protein 1)
- SERPINB1 (serpin family B member 1)
- LAMA4 (laminin subunit alpha 4)
- FOXO1 (forkhead box O1)
- ACTN4 (actinin alpha 4)
- RNF213 (ring finger protein 213)
- SERINC5 (serine incorporator 5)
- CALB1 (calbindin 1)
- MYO5B (myosin VB)
- DSG2 (desmoglein 2)
- KLF5 (KLF transcription factor 5)
- RHPN2 (rhophilin Rho GTPase binding protein 2)
- IMMP2L (inner mitochondrial membrane peptidase subunit 2)
- RRBP1 (ribosome binding protein 1)
- JMJD1C (jumonji domain containing 1C)
- VCL (vinculin)
- KRT8 (keratin 8)
- TSPAN8 (tetraspanin 8)
- NPM1 (nucleophosmin 1)
- DDX60L (DExD/H-box 60 like)
- RAP1B (RAP1B, member of RAS oncogene family)
- FERMT1 (FERM domain containing kindlin 1)
- TXNRD1 (thioredoxin reductase 1)
- RPL4 (ribosomal protein L4)
- EXT1 (exostosin glycosyltransferase 1)
- RPLP1 (ribosomal protein lateral stalk subunit P1)
- PLEKHG1 (pleckstrin homology and RhoGEF domain containing G1)
- PRELID2 (PRELI domain containing 2)
- PRRC2C (proline rich coiled-coil 2C)
- TCF12 (transcription factor 12)
- PATJ (PATJ crumbs cell polarity complex component)
- MYO1E (myosin IE)
- WWC1 (WW and C2 domain containing 1)
- SLC12A2 (solute carrier family 12 member 2)
- KMT2C (lysine methyltransferase 2C)
- KRT18 (keratin 18)
- PLAUR (plasminogen activator, urokinase receptor)
- IL1RAPL1 (interleukin 1 receptor accessory protein like 1)
- SP100 (SP100 nuclear body protein)
- P3H2 (prolyl 3-hydroxylase 2)
- AOPEP (aminopeptidase O (putative))
- F3 (coagulation factor III, tissue factor)
- ABHD17C (abhydrolase domain containing 17C, depalmitoylase)
- XAF1 (XIAP associated factor 1)
- ANXA11 (annexin A11)
- TRIM2 (tripartite motif containing 2)
- LAMC2 (laminin subunit gamma 2)
- AKAP13 (A-kinase anchoring protein 13)
- IFI6 (interferon alpha inducible protein 6)
- TJP1 (tight junction protein 1)
- TAS2R14 (taste 2 receptor member 14)
- SLTM (SAFB like transcription modulator)
- RBM25 (RNA binding motif protein 25)
- NT5C2 (5'-nucleotidase, cytosolic II)
- SEMA4B (semaphorin 4B)
- CDC42BPA (CDC42 binding protein kinase alpha)
- RPS24 (ribosomal protein S24)
- NAP1L1 (nucleosome assembly protein 1 like 1)
- HSPA5 (heat shock protein family A (Hsp70) member 5)
- CTNND1 (catenin delta 1)
- PPP3CA (protein phosphatase 3 catalytic subunit alpha)
- SPATS2L (spermatogenesis associated serine rich 2 like)
- COBL (cordon-bleu WH2 repeat protein)
- PPP2R2A (protein phosphatase 2 regulatory subunit Balpha)
- CLIC5 (CLIC family member 5)
- CD2AP (CD2 associated protein)
- ALCAM (activated leukocyte cell adhesion molecule)
- NF1 (neurofibromin 1)
